Organism: Rattus norvegicus
Source: Enrichr library Drug Perturbations from GEO 2014
Set type: genes differentially expressed after treatment with a drug or compound
Resource: http://www.ncbi.nlm.nih.gov/geo/

Up-regulated or higher (65):
- 1390116_AT
- AA799471
- Acsl1 (acyl-CoA synthetase long-chain family member 1)
- Actb (actin, beta)
- Actg1 (actin, gamma 1)
- AI044427
- Atp5f1b (ATP synthase F1 subunit beta)
- B2m (beta-2 microglobulin)
- Ca3 (carbonic anhydrase 3)
- Cav1 (caveolin 1)
- Ccng1 (cyclin G1)
- Cd36 (CD36 molecule)
- Cdo1 (cysteine dioxygenase type 1)
- Ckm (creatine kinase, M-type)
- Cnbp (CCHC-type zinc finger, nucleic acid binding protein)
- Col3a1 (collagen type III alpha 1 chain)
- Cryab (crystallin, alpha B)
- Csde1 (cold shock domain containing E1)
- Des (desmin)
- Fasn (fatty acid synthase)
- Fau (FAU ubiquitin like and ribosomal protein S30 fusion)
- Fhl1 (four and a half LIM domains 1)
- Fhl3 (four and a half LIM domains 3)
- Gapdh (glyceraldehyde-3-phosphate dehydrogenase)
- Gpx1 (glutathione peroxidase 1)
- H19 (H19 imprinted maternally expressed transcript)
- Hba-a2 (hemoglobin alpha, adult chain 2)
- Hbb-b1 (hemoglobin, beta adult major chain)
- Ifi27 (interferon, alpha-inducible protein 27)
- Ldb3 (LIM domain binding 3)
- Ldhb (lactate dehydrogenase B)
- Lgals1 (galectin 1)
- LOC257642
- Rpl37a-ps12 (ribosomal protein L37A, pseudogene 12)
- Hbb-bt (hemoglobin, beta adult t chain)
- Lpl (lipoprotein lipase)
- Me1 (malic enzyme 1)
- Mgll (monoglyceride lipase)
- Mgst1 (microsomal glutathione S-transferase 1)
- mt-Co1 (cytochrome c oxidase I, mitochondrial)
- Mustn1 (musculoskeletal, embryonic nuclear protein 1)
- Myh7 (myosin heavy chain 7)
- Myl2 (myosin light chain 2)
- Myl3 (myosin light chain 3)
- Myom2 (myomesin 2)
- Myoz1 (myozenin 1)
- Pck1 (phosphoenolpyruvate carboxykinase 1)
- Pdlim7 (PDZ and LIM domain 7)
- Pmp22 (peripheral myelin protein 22)
- Rbp7 (retinol binding protein 7)
- Retsat (retinol saturase)
- Rpl35 (ribosomal protein L35)
- Rpl41 (ribosomal protein L41)
- Rpl7 (ribosomal protein L7)
- Rps12 (ribosomal protein S12)
- Rps16 (ribosomal protein S16)
- Sdha (succinate dehydrogenase complex flavoprotein subunit A)
- Thrsp (thyroid hormone responsive)
- Tmsb4x (thymosin beta 4, X-linked)
- Tnnc1 (troponin C1, slow skeletal and cardiac type)
- Tpt1 (tumor protein, translationally-controlled 1)
- Tsc22d1 (TSC22 domain family, member 1)
- Ttn (titin)
- Ubb (ubiquitin B)
- Uqcrq (ubiquinol-cytochrome c reductase, complex III subunit VII)

Down-regulated or lower (108):
Acadl, Acadm, Acta1, AI175346, AI175534, AI410099, Aldoa, Ampd1, Ankrd23, Aqp1, Art1, Art3, Asb2, Atp1a2, Atp2a1, Atp5f1a, Atp5f1c, Atp5mc3, Atp5me, Atp5pb, AW524563, BI285035, Ckmt2, Cmya5, Cox4i1,
Cox5b, Cox7b, Csrp3, Dcaf6, Eif1, Eif2s2, Etfb, Fabp3, Glul, Gnas, Got2, Gpi, Hadhb, Hnrnpdl, Hspb6, Idh3b, Isca1, Klhl31, Ldha, Hbbl1, Rps18l5, Ndufs6, Uqcr10, Mdh2, Mgp,
Mgst3, mt-Co2, mt-Cytb, mt-Nd1, mt-Nd2, mt-Nd3, Mtdh, Myh2, Myl1, Ndufa12, Ndufa6, Ndufb11, Ndufb9, Ndufs1, Ndufs7, Neb, Nek7, Nexn, Nudt4, Ogdh, Pde4dip, Pdlim3, Pgm1, Phkb, Pkia,
Pkm, Plpp7, Ppp1r3c, Prkaa2, Ptp4a2, Pygm, Retreg1, Rpl26, Rps29, Sar1b, Scn1b, Scn4b, Sdhc, Sgca, Slc25a3, Slc25a4, Sparcl1, Sucla2, Synpo2, Sypl1, Tfrc, Tmod4, Tnnc2, Tp53inp2, Tpm1,
Tsc22d3, Ube2g1, Uqcrb, Uqcrc1, Uqcrc2, Uqcrfs1, Vdac1, Ybx3

Set: pioglitazone rattus norvegicus gpl341 skeletal muscle gds3850 chdir
Study: GDS3850
